Organism: Homo sapiens
Source: Harmonizome dataset NIBR DRUG-seq U2OS MoA Box Gene Expression Profiles
Set type: drug perturbation
Association: gene-drug perturbation associations by differential expression of gene following drug perturbation
Measurement: gene expression by RNA-seq

Increased expression (6):
MYL6, PLPPR1, RPLP1, RPS28, RPS11, LGALS3BP

Decreased expression (4):
- IGFBP6 (insulin like growth factor binding protein 6)
- TTL (tubulin tyrosine ligase)
- MRPL53 (mitochondrial ribosomal protein L53)
- STK40 (serine/threonine kinase 40)

Gene set: AC-95-TK81_10uM
Dose=10uM, Climbazole, Cyp Enzyme Inducers;Antifungal targeting CYP3A4 (Novartis, 37907)
Link: https://pubchem.ncbi.nlm.nih.gov/compound/37907
